Gene list: Genes Down-Regulated In Neuro2a Htt72Q-ni Vs Htt25Q-ni PMID28743452
Species: Homo sapiens
Database: Enrichr library HDSigDB Human 2021
Study: PMID:28743452
Set type: gene signatures collected for Huntington's disease research
Resource: https://www.hdinhd.org/

Genes (1292):
AAK1, AATF, ABCB1, ABCB10, ABCB8, ABCB9, ABCD3, ABCE1, ABHD13, ABITRAM, ABLIM1, ACACA, ACADM, ACAT1, ACP3, ACTR3B, ACYP1, ADAM12, ADAMTS10, ADARB1, ADAT1, ADCYAP1R1, ADGRA3, ADGRL1, ADGRL2,
ADNP, ADSS2, AGBL3, AGRN, AIDA, AIFM1, AKAP8, ALG10, ALG10B, ALG6, ALG8, ALMS1, AMD1, AMMECR1, AMPD2, ANKLE1, ANKRD10, ANKRD12, ANKRD13C, ANKRD27, ANKRD39, ANKRD49, ANLN, ANP32E, AOC2,
AP1S2, AP4S1, AP5Z1, APOE, ARFRP1, ARGLU1, ARHGAP19, ARHGAP26, ARHGAP45, ARHGEF12, ARID3A, ARMC1, ASF1B, ASPM, ASPNAT, ASZ1, ATAD2, ATAD2B, ATAD3A, ATAD3B, ATAD3C, ATAD5, ATF1, ATM, ATP10D,
ATP11C, ATP1B2, ATP2C1, ATP5MJ, ATP5PF, ATP8A1, ATRNL1, ATRX, AURKA, AVL9, AZI2, B4GALNT4, BARD1, BAZ1B, BCAN, BCAP29, BCL2L2, BCLAF1, BCLAF3, BDH1, BDP1, BEND3, BEND4, BEND7, BIRC5,
BIRC6, BLM, BMI1, BMPR2, BNIP2, BORA, BPNT1, BPNT2, BRCA1, BRCA2, BRD9, BRF1, BRMS1L, BRWD1, BSN, BTBD1, BUB1, BZW1, BZW2, C1QL1, CAAP1, CABP1, CACYBP, CAD, CAMK4,
CAPN6, CARD6, CARMIL3, CASP8AP2, CBFA2T3, CBX3, CBX5, CCDC14, CCDC167, CCDC88A, CCDC90B, CCDC97, CCHCR1, CCNA2, CCNB1, CCNC, CCNE1, CCNG1, CCT6A, CD209, CD2BP2, CD84, CD9, CDAN1, CDC123,
CDC16, CDC23, CDC25A, CDC25C, CDC42BPB, CDC6, CDC7, CDCA3, CDCA7, CDK10, CDK13, CDK2, CDK8, CDKL1, CELF1, CELF3, CELSR3, CENATAC, CENPA, CENPE, CENPF, CENPH, CENPI, CENPK, CENPL,
CENPM, CENPN, CENPU, CENPW, CEP128, CEP152, CEP192, CEP70, CEP76, CEP78, CEP83, CEP97, CERS5, CETN3, CGGBP1, CHAF1A, CHCHD1, CHCHD3, CHCHD4, CHD9, CHEK1, CHGA, CHGB, CHM, CHML,
CHORDC1, CHRNA3, CHRNB2, CHTF18, CHUK, CIAO2A, CIP2A, CISD2, CKAP2, CKS2, CLASP2, CLCN4, CLSPN, CLUH, CMAHP, CMPK1, CMPK2, CNBP, CNGA3, CNR1, CNST, CNTN3, CNTNAP1, COL11A2, COL7A1,
COMMD3-BMI1, COX20, CPAP, CPEB2, CPLX1, CPSF2, CPSF6, CPT1A, CREB1, CREBZF, CROCC, CRYBG3, CSE1L, CSGALNACT2, CSPP1, CTCF, CTU2, CTXN1, CUL1, CYB5B, CYB5R4, CYCS, CYTH3, DAZ1, DAZ2,
DAZ3, DAZ4, DAZL, DBF4, DCAF17, DCK, DCTD, DCUN1D5, DDX39B, DDX5, DDX56, DDX6, DEK, DENND6B, DEPDC1, DEPDC1B, DES, DGCR8, DGKZ, DHFR, DHFR2, DHODH, DHX36, DHX9, DIABLO,
DICER1, DIDO1, DIMT1, DKC1, DNA2, DNAAF2, DNAJC10, DNAJC9, DNMT1, DOK4, DONSON, DPY19L1, DROSHA, DTL, DTYMK, DUS1L, DUS4L, DUT, DZIP1L, DZIP3, E2F2, E2F3, E2F4, E2F8, EBP,
ECE2, ECT2, EEF1AKMT1, EEF1E1, EFR3B, EIF1AX, EIF1AY, EIF2AK2, EIF2S1, EIF4G2, EIF4G3, EIF5, ELAVL1, ELAVL2, ELAVL4, ELOVL6, ELP1, EMC8, EML4, EML5, ENY2, EPB41L1, ERBIN, ERCC6L, ERCC6L2,
ERGIC2, ERH, ERI1, ERI2, ERLIN2, ERMARD, ESPL1, ESYT2, ETF1, ETNK1, ETV1, ETV6, EXO1, EXOC8, EXOSC1, EZH2, F7, F8, FAM111A, FAM193B, FAM199X, FANCA, FANCB, FANCD2, FANCI,
FANCM, FAR1, FAT1, FBN1, FBXL20, FBXO30, FBXO5, FBXO9, FBXW7, FEN1, FH, FIGN, FIGNL1, FKBP3, FKBP4, FLRT1, FLVCR1, FMR1, FOXM1, FRA10AC1, FRMD4A, FRYL, FTSJ3, FUS, FZD3,
GABRB3, GALNT7, GARNL3, GART, GATAD1, GBP4, GBP7, GCN1, GCSH, GEMIN4, GEMIN6, GEN1, GFM1, GFM2, GGCX, GIGYF1, GLCCI1, GLE1, GLS, GMFB, GMNN, GNPAT, GOLM1, GOLT1B, GPCPD1,
GPM6B, GPR22, GRAMD2A, GREB1L, GRIA2, GRID2IP, GRK3, GRK4, GSDME, GSE1, GSPT1, GSTZ1, GTF2A2, GTF2I, GTF3C2, GUCY1A2, GUSB, GXYLT1, GYPC, H1-0, H2AX, H2BC11, HACD3, HADHB, HAND2,
HAP1, HAS3, HASPIN, HAUS3, HAUS6, HDGFL3, HEATR1, HEATR3, HECTD4, HELLS, HELQ, HELZ2, HERC6, HMGB1, HMGB2, HMGB3, HMGN1, HMGN2, HMMR, HNRNPA2B1, HNRNPA3, HNRNPAB, HNRNPD, HNRNPDL, HNRNPH1,
HNRNPLL, HNRNPU, HPCA, HPF1, HSD17B7, HSP90AA1, HSP90AA4P, HSP90AB1, HSP90AB3P, HSPD1, HSPH1, HTATSF1, HTRA2, IBTK, ICA1, ICE2, ID4, IDE, IDH3A, IFFO1, IFITM1, IFITM2, IFITM3, IGIP, IGSF9B,
IKBKB, IMMP1L, IMPDH2, INCENP, ING5, INIP, INSM1, INSYN1, INTS3, INTS6L, IPO11, IQGAP2, IRAK1, IREB2, IRF7, IRF9, IRGM, IRS1, IRS2, ISL1, ITGA1, ITPA, ITPR1, IVNS1ABP, KAT2B,
KBTBD8, KDM1B, KIAA0408, KIAA0586, KIAA0753, KIF11, KIF14, KIF15, KIF18B, KIF20A, KIF20B, KIF23, KIF26A, KIFC1, KLHL17, KLHL42, KMT2A, KMT2B, KMT2D, KMT5C, KNL1, KNSTRN, KNTC1, KPNA2, KPTN,
KRABD3, KRCC1, KRIT1, L2HGDH, L3MBTL2, LAGE3, LARP4, LARP7, LDAH, LENG8, LETM1, LGR5, LIME1, LIN28A, LIN28B, LIN7C, LIN9, LIX1, LMNB1, LMNB2, LPAR6, LPCAT3, LPGAT1, LRATD2, LRIF1,
LRIG1, LRP11, LRPPRC, LRR1, LRRC40, LRRC45, LRRN3, LRRN4, LSM2, LSM3, LSM5, LSM8, LUC7L2, LUC7L3, LUZP1, MAB21L2, MACROD2, MACROH2A1, MAD2L1, MAGOH, MAGOHB, MAK16, MALAT1, MAN1A2, MAN2A1,
MAN2C1, MAP1B, MAP3K7, MAP4K2, MAPK12, MARCKS, MARK3, MAST1, MASTL, MATN4, MATR3, MBNL1, MBTPS2, MCM10, MCM4, MCM6, MCMDC2, MCPH1, MDC1, MDN1, MED14, MEMO1, METTL1, METTL14, METTL5,
MEX3A, MGA, MGAT2, MICAL3, MIER1, MIGA1, MIGA2, MINDY3, MIOS, MIR17HG, MIS18BP1, MITD1, MKI67, MLEC, MLLT6, MMGT1, MMP15, MOGS, MPHOSPH10, MRGPRX2, MRGPRX3, MRGPRX4, MRPL11, MRPL18, MRPL20,
MRPL33, MRPL41, MRPL51, MSANTD2, MSL1, MSL2, MTCL2, MTERF2, MTF2, MTFP1, MTHFD1, MTMR1, MTX3, MYB, MYBL2, MYO16, MYO19, MYO9B, MYT1L, NAA10, NAA15, NAA20, NAA40, NAA50, NAIP,
NAP1L1, NASP, NAT10, NCAPD2, NCAPG2, NCOA5, NCOA7, NDC1, NDOR1, NDST2, NDUFAF4, NDUFB1, NDUFS1, NECTIN1, NEDD4, NEFH, NEIL2, NEIL3, NEK2, NEMF, NFATC3, NIFK, NIPA2, NNT, NOCT,
NOL10, NOL7, NOL8, NOL9, NOLC1, NOP2, NOP56, NOP58, NOP9, NOVA1, NPR1, NRP1, NRSN1, NSD1, NSL1, NT5C3A, NTN3, NUCKS1, NUCLEOLIN, NUDCD2, NUDT1, NUDT19, NUF2, NUFIP2, NUP133,
NUP155, NUP205, NUP210, NUP85, NUSAP1, NXF3, OAS1, OAS2, OAS3, OASL2P, ODC1, ONECUT2, OPRL1, OR52A5, ORC2, ORC6, OTUD4, OTUD6B, OXCT1, PABPN1, PAF1, PAIP1, PARP12, PARP14, PARP2,
PARP9, PASK, PBK, PBX3, PCDHAC2, PCF11, PCLAF, PCNP, PCNT, PCSK6, PDCD11, PDCD7, PDE5A, PDP2, PDS5B, PDSS1, PDZD8, PDZK1, PDZK1P1, PFAS, PGAP1, PGBD5, PHF11, PHF20L1, PHF21B,
PHIP, PHKB, PHOX2B, PHTF2, PI4KA, PIDD1, PIF1, PIGM, PIGN, PIGP, PIGW, PIMREG, PIP5K1C, PITPNM2, PITRM1, PKD2, PKIA, PLCE1, PLD1, PLEKHA6, PLEKHA8, PLEKHA8P1, PLEKHG2, PLEKHG4, PLEKHN1,
PLK1, PLK4, PLXNA3, PLXNA4, PLXNC1, PML, PNISR, PNMA5, PNO1, PNPLA6, PNPT1, POC5, POGLUT2, POLA1, POLE, POLE2, POLE4, POLQ, POLR1A, POLR1B, POLR1E, POLR2K, POLR3K, POMGNT1, POMT2,
PPA1, PPAT, PPCDC, PPFIA2, PPHLN1, PPID, PPIG, PPIL1, PPIP5K2, PPP1CC, PPP1R14B, PPP1R15B, PPP1R26, PPP1R7, PPP1R9A, PPP2R2D, PPP4R3A, PPRC1, PRC1, PRDM2, PRDX3, PRIM1, PRIM2, PRKAG2, PRKCA,
PROKR1, PRORP, PRP4K, PRPF19, PRPF39, PRPS1, PRRT3, PRSS33, PSIP1, PSMA3, PSMA4, PSMC3IP, PSMD6, PSME2, PSME3, PTBP2, PTCD3, PTEN, PTGER1, PTMA, PTPRR, PTTG1, PTTG2, PTTG3P, PURB,
PUS10, PUS7, PUS7L, PUSL1, PWWP2A, PYGO2, RACGAP1, RAD51, RAD51AP1, RAI1, RALGAPA1, RAN, RANBP2, RANBP6, RARS2, RASA1, RASA3, RBBP6, RBBP8, RBFOX1, RBM10, RBM12B, RBM25, RBM26, RBM28,
RBM3, RBM6, RBMX, RCN2, RECQL, REEP3, RESF1, REXO5, RFC5, RFLNB, RFWD3, RFX7, RGMB, RGS19, RHBDD3, RHBDL1, RHNO1, RHOBTB3, RIF1, RIMS2, RIOX1, RMND1, RNF168, RNF170, RNF213,
RNF7, RNPC3, RPA2, RPA3, RPAP1, RPF2, RPP30, RPS6KA6, RRM1, RRM2, RRP12, RRP1B, RRP8, RRP9, RSBN1L, RSL1D1, RSPRY1, RSRC1, RTEL1, RTP4, RWDD3, RXRG, RYR1, SACK1D, SALL2,
SALL3, SAMD9L, SAMHD1, SASS6, SATB1, SATB2, SAXO6, SCAI, SCFD1, SCFD2, SCLT1, SCOC, SCRIB, SDHAF2, SEC23IP, SELENOI, SELENOS, SELENOT, SENP1, SENP2, SENP3, SEPTIN2, SEPTIN3, SEPTIN7, SERTAD4,
SET, SETBP1, SETD7, SETDB1, SETDB2, SETSIP, SEZ6, SF3A3, SFI1, SFPQ, SFXN1, SFXN2, SFXN5, SGO2, SGPP1, SH3RF1, SHCBP1, SHMT1, SIAH1, SIX4, SKA1, SKA2, SKIDA1, SKP2, SLC10A3,
SLC10A4, SLC16A12, SLC18A2, SLC24A5, SLC25A10, SLC25A28, SLC25A37, SLC25A4, SLC25A5, SLC35B2, SLC35E1, SLC35E2A, SLC35E2B, SLC35E3, SLC4A3, SLC9A8, SLCO3A1, SLFN11, SLFN13, SLIT1, SLIT2, SMAD5, SMARCA5, SMARCAD1, SMARCD3,
SMC2, SMC4, SMCHD1, SMOC1, SMPD3, SMS, SNAP25, SNAPC4, SNRPD1, SNRPE, SNX25, SNX7, SON, SOX11, SP100, SP140, SP140L, SP9, SPAG5, SPC24, SPC25, SPCS3, SPDL1, SPEN, SPPL2B,
SRCAP, SRGAP2, SRRM3, SRSF1, SRSF10, SRSF2, SRSF3, SRSF5, SRSF6, SRSF7, SRSF9, SSB, SSBP1, ST18, STAG1, STARD7, STAT1, STK35, STON2, STOX2, STRN3, SUB1, SUMO1, SUMO2, SUPT16H,
SURF2, SUSD5, SUV39H2, SWI5, SYNCRIP, SYNE2, SYT6, SZT2, TACC1, TACC3, TADA1, TAMM41, TAOK2, TARDBP, TASOR, TASOR2, TBX2, TBX20, TCAM1P, TCERG1, TCERG1L, TCF19, TCOF1, TEAD1, TECPR2,
TEDC2, TENM3, TERT, TEX13B, TEX30, TEX9, TFDP1, TFDP3, THADA, THBS3, THG1L, THOC1, THOC2, TIA1, TIAL1, TIMCC, TIMELESS, TIMM17A, TIMM9, TINF2, TIPIN, TK1, TLNRD1, TM7SF2, TMED5,
TMED7, TMED7-TICAM2, TMEM129, TMEM131L, TMEM132A, TMEM164, TMEM167A, TMEM18, TMEM184C, TMEM230, TMEM267, TMEM33, TMOD2, TMPO, TMX1, TMX2, TNRC18, TOMM20, TOMM22, TOMM70, TONSL, TOP1, TOP2A, TOPBP1, TOR1B,
TP53BP1, TRA2A, TRA2B, TRAF3, TRAIP, TRAPPC13, TRIM11, TRIM2, TRIM21, TRIM39, TRIM59, TRIM67, TRIM68, TRIP13, TRIP6, TRMT6, TRMT61A, TRNT1, TRO, TRPS1, TRUB1, TRUB2, TSEN54, TSFM, TSLIG3A,
TSLIG3B, TSPAN13, TSR1, TTC13, TTC14, TTC8, TTF2, TTK, TTLL3, TUB, TUBGCP6, TUG1, TWF1, TYMS, UACA, UBA7, UBE2C, UBE2E3, UBE2N, UBE2NL, UBE2V2, UBE4A, UBLCP1, UBN2, UBP1,
UBR1, UCHL5, UGGT1, UGGT2, UMPS, UNC5C, UNC79, UNKL, UPF1, UPF3B, UQCC1, UQCRFS1, UQCRFS1P1, UQCRH, UQCRHL, USP1, USP10, USP14, USP16, USP18, USP38, USP41P, USP48, UTP14A, UTP14C,
UTP20, UVSSA, VBP1, VCAN, VEGFD, VMA21, VRK1, VWA8, WDHD1, WDR3, WDR62, WDR76, WDR77, WDR90, XAF1, XIST, XKR5, XKR7, XPO1, XRCC2, XRCC3, YEATS4, YTHDF3, YY2, ZBED3,
ZBED4, ZBTB26, ZBTB5, ZBTB6, ZC3H11A, ZC3H11B, ZC3HAV1L, ZCCHC12, ZCCHC14, ZCCHC18, ZCCHC2, ZDBF2, ZDHHC2, ZDHHC20, ZDHHC6, ZFC3H1, ZFHX3, ZFHX4, ZFP57, ZFP62, ZFP91, ZFTA, ZGRF1, ZHX1, ZIK1,
ZKSCAN1, ZKSCAN2, ZMYND11, ZNF136, ZNF142, ZNF202, ZNF207, ZNF22, ZNF235, ZNF266, ZNF267, ZNF275, ZNF276, ZNF280B, ZNF281, ZNF324, ZNF324B, ZNF329, ZNF333, ZNF383, ZNF397, ZNF445, ZNF488, ZNF512B, ZNF561,
ZNF562, ZNF597, ZNF629, ZNF638, ZNF644, ZNF646, ZNF664, ZNF668, ZNF672, ZNF692, ZNF770, ZNF786, ZNF800, ZNF836, ZNF841, ZW10, ZWILCH
